Gene list: BRD-K06020071
Species: Homo sapiens
Database: Harmonizome dataset LINCS L1000 CMAP Chemical Perturbation Consensus Signatures
Set type: small molecule perturbation
Association: gene-small molecule associations by differential expression of gene following small molecule perturbation
Measurement: gene expression by L1000 assay

Increased expression (154):
LMNB1, TASOR, DDX60, DPP4, AMACR, TRIM22, RTP4, PSMB8, PFDN6, COL1A2, DAG1, ITGB8, RHBG, XAF1, SCN10A, PRKY, COL3A1, MAP4K1, CC2D1A, C2CD5, TOP2A, XPO1, C5orf15, AVL9, HTR3A,
GSTZ1, ACKR4, NACC2, LAMA4, FMO3, CHRNA4, MMP24, ITPR2, CDC42EP4, ASTN2, PRODH, EIF4G2, PANX1, HTR3B, PCDHGA3, IFI44, MICALL2, NLGN4Y, PBX3, AP2B1, CD226, WWC3, VSTM4, GNPAT, KIF20A,
TRPM8, GTF2H4, WNT7A, MLLT1, TMEM35A, GBP1, SPAG6, IFI35, LAMP3, HTATSF1, KIFC1, BFSP2, BUB1, CST1, FANCL, ATP11A, SIX1, PCDHGA1, UBXN4, PRRC2A, OSBPL3, SORL1, RBMY2FP, PARP4, CELSR1,
POM121L2, COL4A1, VWA1, COL7A1, CBLC, HSD17B3, MTRR, HNRNPR, PRKCI, FGF18, SPON2, EBI3, ZNF750, CIT, HAS2, NMUR1, TM7SF3, PPP1R26, SDHA, KISS1, H2BC14, SSTR3, EYA4, H2BC5, TNR,
POSTN, ARHGAP28, PRDM5, BMP7, TMEM80, MAP3K5, HLA-DQB2, BMP15, MRC2, GBA1LP, CER1, VWF, PLEKHA5, IL12RB1, PMPCA, NBR1, ABO, SULF1, MX2, MGAT5, PSG4, GDAP1, LUC7L3, ARFIP1, MYOF,
NOD1, NRCAM, LAG3, KDM3B, HCFC1R1, ABCB11, SUPT20H, HOXB8, TSPAN32, RRM1, SPI1, CPLANE1, MRPL12, RSAD1, EXTL3, SMARCB1, CAPZA1, SH3TC2, ST3GAL4, HROB, HSPG2, FSTL1, WNT3, ARHGEF1, CST2,
ADGRB2, GOLGA2P5, CYSLTR2, PLAAT4

Decreased expression (204):
MSRA, DCP1A, CYP27B1, PGCKA1, MLXIP, USP2, CACYBP, KCTD5, LIAS, AKIRIN1, MYO5C, DPP8, CA4, ADGRA3, DHDDS, TSPAN13, BUD23, TMEM151B, GLRX2, ZER1, CHIC2, HPCAL1, LRIF1, MANF, TMEM33,
EEF1AKMT3, AP3S2, BMP8A, SEC13, DNAJB1, RPAP2, SNAPC1, SLC12A3, NT5C2, PIP4K2C, ZBTB16, SLC17A7, TACC1, LGMN, UBB, PFKFB2, ALB, EIF1B, CSF2, SLC25A37, CALU, SLA, WDR45B, MAGEC1, KAT6A,
DNAJB4, PPID, HSD17B7, EPCAM, EIF4EBP1, CLN8, RPP14, ALKBH1, ACKR1, NOS1AP, IQGAP2, MT1F, PSAT1, SLC8A2, FCMR, PI4K2A, G0S2, ODR4, TSC22D2, AOC2, ITM2A, COQ10B, AQP2, HAO2, COL4A6,
RPL39, UQCRH, TCF4, BAG3, LSM3, CADPS2, MAD2L1BP, FLCN, CRELD2, RPS23, RBBP5, CTDSP2, TFG, YBX1, RBM48, LRP8, PRSS3, HPCAL4, SLC7A11, DGUOK, UGDH, ATP5PD, INPP5A, SNIP1, NADK,
MAP2K1, DUSP8, RASA4, TSFM, STK32B, MOBP, ELOB, SLC35E3, MYOM2, CA8, ZKSCAN5, ASB7, MIR600HG, YWHAB, PSMD6, FDFT1, AGTPBP1, OAZ1, DEF8, AGR2, MS4A3, PLIN1, CRISP3, RPS13, MIR124-1HG,
DDIT4, AREG, DNTT, CHCHD2, NOP10, ATP5MF, RXYLT1, MTCH2, MAEA, UMOD, ATP2B1, SEC61G, ULBP2, DYRK3, PDE2A, NR4A3, MAP1LC3B, RFPL3, VRK3, GRM1, FCGRT, SMAD5, RPL9, SQOR, MIR22HG,
HERPUD1, GIMAP5, KDELR2, GFPT1, STC2, RPS15, DCAF7, METTL22, CEACAM8, ZFP36L2, TNS1, RPS21, RSRC2, PIK3R3, AK4, SF3B5, STIP1, BPI, NR0B2, SNRPD2, XBP1, OSBPL2, DNAJC3, LDB3, MMP8,
CHRDL1, CGRRF1, UFD1, PNRC1, SMURF2, PDP1, MPC1, REPS1, OXSR1, LONRF3, RNFT2, PABPC4, DNAJB9, AMFR, ATP5F1E, ABHD18, ASNS, LITAF, HYOU1, RRP12, ZNF324, C11orf24, ACSL3, UAP1, PAWR,
MIS12, CIDEC, RPL31, BLNK
